BC-11-LL59_0.1uM
Homo sapiens, Harmonizome dataset NIBR DRUG-seq U2OS MoA Box Gene Expression Profiles

Dose=0.1uM, Riluzole, Glutamate Release Inhibitors;K(V)4.3 Channel Blockers;Cystine Glutamate Transporter Inducer;Sodium Channel Blockers targeting SCN5A, SLC1A1, SLC1A3, SLC7A11, KCND3 (Novartis, 5070)

Link: https://pubchem.ncbi.nlm.nih.gov/compound/5070
Set type: drug perturbation
Association: gene-drug perturbation associations by differential expression of gene following drug perturbation
Measurement: gene expression by RNA-seq

Increased expression (14):
STOML2, GSTP1, PITX1, EEF1A1, CDC20, TNNT1, ARHGEF39, MYL2, PPDPF, FLOT1, PGP, PLD6, RPS11, PPP1R14B

Decreased expression (9):
- OLA1 (Obg like ATPase 1)
- TJAP1 (tight junction associated protein 1)
- CCNJL (cyclin J like)
- DHRS4L2 (dehydrogenase/reductase 4 like 2)
- ELAVL1 (ELAV like RNA binding protein 1)
- SACK1D (scaffolding CK1 anchoring protein D)
- PHIP (PHIP subunit of CUL4-Ring ligase complex)
- KIAA1191 (KIAA1191)
- SNRNP27 (small nuclear ribonucleoprotein U4/U6.U5 subunit 27)
